Organism: Homo sapiens
Source: BioGRID ORCS
Library: Avana (CRISPRn, knockout, Cas9)
Format: Pool, negative selection
Genes scored: 17670
Analysis: CERES
Hit criterion: Score.2 (FDR) < 0.05
Study: Meyers RM (2017), PMID 29083409

Hits (1966):
RAN, POLR2L, BUB3, AIRIM, WEE1, SS18L2, PSMB3, RPL4, COPB1, YRDC, UTP4, PSMD7, SNRNP200, EEF2, MYC, RPL12, KIF11, TBC1D3C, EIF2S1, GINS2, POLR1C, DBR1, PCNA, PSMD14, SARS1,
RPL37, POLR2I, CDK1, RPL23, WDR82, DPAGT1, CDC16, YARS1, CHAF1B, DYNLRB1, FARSB, KPNB1, ETF1, ANKLE2, RFC3, POLR2J, SRSF7, SF3A1, LSM2, RPS20, RRM2, ATP6V0C, RPL11, SF1, PSMA6,
RACK1, LTO1, DONSON, POLR3A, EXOSC8, MAK16, NOP58, CDK7, PRPF19, CDC5L, CDC123, SMU1, RUVBL1, POLD3, EIF3A, SF3B4, NEDD1, ATP6V1A, PHF5A, ATP6V1B2, FAU, PSMA3, MMS22L, AARS1, MASTL,
RNGTT, TARS1, ESPL1, ATP1A1, ELP5, CDCA8, SRSF2, CDC45, SNRNP25, UTP15, PPWD1, POLR2A, SPC24, DDB1, TRMT112, LUC7L3, SNRPF, TOP2A, PAFAH1B1, RPL27, PSMA1, NCBP2, NIP7, SOD1, SNRPA1,
CENPW, TUBB, DDX49, SNRPD1, ORC6, BUD31, DTYMK, MED30, POLR2D, CDC27, VPS25, DDX56, HNRNPK, EIF4A1, RPS6, RNPC3, PFDN2, RPL8, POLR3K, SNAPC1, TXNL4A, CPSF4, ALDOA, XPO1, PSMA5,
SFPQ, LRR1, WDR43, XRCC6, SNRPB, RRM1, SF3A2, PRPF38B, ZMAT2, PSMD6, AURKB, MTOR, RPS11, SF3B3, PLK1, COPG1, RPP21, TSR1, XAB2, CCT3, ATP2A2, RPL24, RPL9, PUF60, NDC80,
POLR3H, COPB2, GPN1, PDRG1, UFM1, POLR2E, NUF2, TIMELESS, INTS9, YKT6, SF3B5, MTBP, RPS13, GEMIN5, ARL2, PRPF31, DHX37, RUVBL2, MTREX, RBM22, TBC1D3H, RPL18, DTL, NOC3L, TIMM10,
RBM25, VCP, DNAJC17, RPL7, ALG11, DYNC1I2, EIF3D, SMC2, RPA1, PELP1, SNRPE, CLTC, GPN2, CDC23, CENPK, PRPF38A, COPA, MED11, CIAO3, RPLP0, NELFB, CIAO1, GINS1, KARS1, PSMB6,
EIF3G, RPL5, SNAPC5, LSM8, RPS15A, NUDT21, POLE, RPL10A, ATP6V1F, SAP30BP, PRPF8, PRELID1, FEN1, ZPR1, CRNKL1, IARS1, H3C15, TRNT1, NUP43, MED1, PSMA2, GTF2B, HAUS5, POLE2, SF3B1,
CFAP298, RCC1, SAE1, ELP6, NOP2, GUK1, UBL5, HAUS1, SBDS, MCM5, TAF6, NACA, CHEK1, NCAPG, UBR4, ELOB, ECD, HNRNPH1, GSPT1, ATP6V0B, MED8, TXN, LYRM4, WDR18, BRF2,
DUT, PMPCB, DDX10, RPS3, ANAPC11, ISCU, CCND1, ANAPC2, PPP1R12A, RPL19, ALG2, POLR3B, PWP2, RABGGTB, EIF2B3, PSMG4, POP5, DDX55, RFC2, CDC20, NOP56, CTCF, NEDD8, COPS5, SHQ1,
HSPA9, TCP1, CKAP5, PDCD2, MCM7, MIS18A, RPS27A, SYS1, ZNHIT2, RPAIN, EIF3CL, NSF, RPS24, NCAPD3, PRMT5, RACGAP1, PRC1, SDE2, EIF3E, SPOUT1, DYNC1H1, ARMC7, DNAJC9, BRIX1, DDX47,
PCF11, XRN2, CRKL, UBE2N, TTC27, NIFK, CSTF1, DMAP1, FBL, BUB1B, TPI1, SUPT6H, OSGEP, MCM2, MARS1, CHMP6, RPL26, PSMD3, INTS11, PSMC3, IPO11, RPS16, SNW1, VPS41, RPL3,
MDN1, URB1, POLR2B, PSMD4, TRAPPC3, NARS1, TRAPPC1, TUBGCP2, GTF3A, POLR1A, RPL18A, PDCD11, RPL14, PYROXD1, HARS1, FCF1, DHDDS, RPS29, COPS3, CWC22, PSMB4, RPS9, RPN1, RPS19, ESF1,
SNAPC3, SF3B2, NUS1, ATP6V1G1, CLNS1A, CCT4, SNU13, WDR74, DAD1, PSMC5, PMPCA, PGD, SAP18, USPL1, RSL1D1, HYOU1, NUP93, MED9, SLU7, TBCB, CDC7, RBM8A, AFG2B, RPS18, RPP30,
VPS18, SMC3, HSPE1, RBM14, DDX41, SMG1, MAD2L2, KTI12, TOP3A, QARS1, ECT2, COG3, CDIPT, PSMB5, UBTF, KRAS, MVK, HEATR1, DCTN6, THOC7, SLC39A7, CPSF1, DDX54, RPS25, SRBD1,
WBP11, CNOT3, RNMT, CDAN1, PDAP1, NAA50, ERH, PSMA4, RRP12, CENPN, POLR2C, RPLP2, SNRPD2, U2AF1, CARS1, RBM39, DCTN5, SPC25, PCID2, COPS6, CHMP5, GTPBP4, PPP4C, PLK4, SNRPG,
EIF1AD, KIF23, USP36, SRP54, RMP64, U2AF2, RPAP1, RSL24D1, SPCS3, HSPD1, BIRC5, PAK1IP1, EIF2B1, POLR3F, CHD4, PRPF6, GTF2A2, METTL16, THAP1, MRTO4, TAF1C, EXOSC10, LONP1, HMGCS1, TPX2,
RBBP6, SEH1L, NFS1, CAPZB, ELP1, WDR77, CHERP, EIF5, RPL17, VARS1, BORA, PKMYT1, PRIM1, VHL, TRIAP1, RPL13, ACTL6A, CDK4, GGPS1, DHX33, GINS3, AURKA, RPL35, NUP133, GRB2,
USP5, NMD3, SRSF11, RPL32, DPH3, SEC61A1, DHX8, NVL, WNK1, DNM1L, TARDBP, GTF2E1, SEC13, BYSL, WDR3, POLR2K, CDCA5, EIF2B2, SNRPC, EIF3I, ENO1, SNRPD3, PSMD13, SRP14, KRR1,
TUT1, CNIH4, TANGO6, SSU72, NOL10, RPL31, PPA1, YJU2, RPS8, NUP205, POLR1B, EIF5A, DHPS, EEF1A1, INTS6, EIF3H, RPL7A, ZBTB11, ANAPC4, FNTB, NRBP1, VMP1, IMP4, PSMG3, GAPDH,
RRS1, CHAF1A, RIOK2, HINFP, POLR2G, CSNK2B, PRMT1, ARCN1, NCBP1, HSPA5, MED26, TAMM41, VPS35, TONSL, TUBG1, SMC4, SRP72, ADSL, SNAPC2, ALG1, ZMAT5, SRSF3, UPF1, RPL27A, CCNH,
TFRC, MOCS3, CCT2, RPE, DDX42, INTS3, WDR12, IPO7, MMS19, CDC42, VMA22, MED4, EXOSC4, RPS17, AFG3L2, SNRNP27, NAA15, CHMP2A, ILF3, PCBP1, RABGGTA, DDX23, PSMA7, PABPC1, BMS1,
DARS1, PFDN6, CENATAC, CCNA2, TRPM7, POLR1E, NUTF2, NUP85, ELL, RAD21, TOMM22, UBA2, PPP1R2, MCM4, ZNF830, SNRNP40, BCL2L1, DHX15, CEBPZ, ARIH1, RTCB, AHCTF1, TBCA, RBBP5, SACM1L,
EIF6, SSRP1, EIF3M, TPT1, LSM7, CINP, TICRR, VPS33A, CIAO2B, HAUS6, RPP40, WDHD1, COPE, HNRNPU, PPP1R8, WDR1, ACTR1A, NOP10, NAE1, NOC4L, POLA2, BUD23, ISY1, INTS1, SASS6,
PAM16, NOL8, CSE1L, KRI1, INTS5, FMC1-LUC7L2, SART1, ALG14, LSG1, SMG6, CDK9, U2SURP, UPF2, RPA2, NOL9, CLP1, GMPS, PHB2, SNRNP35, SENP6, PPAN, TMA16, TIMM13, PSMB2, RRN3,
WDR7, PELO, DDX11, EXOSC2, SMNDC1, SUPT5H, FOXD4, GPN3, KIF18A, UBA5, RAD9A, ACTR2, ILF2, SLC7A6OS, CACTIN, EPRS1, TBCC, ATR, EXOSC6, SF3A3, PMF1, TOPBP1, DDX51, PHB1, CTU2,
IPO9, CRCP, IK, ITGAV, CDC6, TBL3, RAE1, RPS28, POLD1, CHMP4B, NOB1, RFC5, PRELID3B, UTP20, ROMO1, ZNF207, CFLAR, UBE2M, SNRPB2, PRPF3, PPP6C, TAF7, PSMC6, ELP3, PKM,
UBA3, SBNO1, GINS4, WDR55, URI1, SRSF1, EIF4E, MIS18BP1, UBE2I, ST20-MTHFS, RPF2, NRF1, HNRNPM, SKA3, PPP2R1A, ACTR6, INTS4, UBE2D3, GRWD1, RPS3A, TSPYL5, SUGT1, HNRNPC, DNM2, TAF5,
INCENP, WDR24, TLN1, PABPN1, MCM6, XPO5, RANGAP1, KANSL3, ATP6V1E1, GMPPB, IMP3, PTPN23, GARS1, TNPO3, TRAPPC4, MFAP1, NFE2L2, RPS12, MVD, TPR, GNL2, NCAPH2, LSM3, SNRNP70, TRRAP,
URM1, COPS4, NOL6, EIF4A3, NHLRC2, YJU2B, METTL14, PAXBP1, HJURP, IPO13, NR2C2AP, EIF3B, RPL23A, CPSF2, TBCD, TTI1, RMI1, SUGP1, ICE2, PRPF4, NXF1, TAF8, TUBGCP5, RPL15, RPS15,
CSTF3, PTK2, CHORDC1, SETD1A, COPZ1, SNF8, EEF1G, TMED7, SPCS2, XRN1, H2BC11, KIN, SYF2, RPS14, RAD51, SUPT16H, TUBGCP4, EIF4G1, EIF2B4, DCTN3, NUP62, KCMF1, BANF1, CDT1, GRPEL1,
PCBP2, WARS1, WDR5, PSMC2, GET3, NRDE2, WDR75, NOP16, TELO2, POLR2H, THOC3, TRAPPC11, POLR1F, RPL38, ZNHIT3, GPS1, MNAT1, LETM1, TUBGCP3, COASY, NUBP1, HDAC3, RGPD6, NUP214, OIP5,
ELAC2, SON, AP2M1, KAT8, RPS23, TOE1, COPS8, RIOK1, UFD1, BOP1, LAMTOR3, PPP1R7, RPTOR, MCM3AP, RFT1, FAM86B1, EXOSC5, HYPK, DDX21, MED17, FDXR, DDX27, SMARCB1, SLC2A1, EFL1,
SGO1, XRCC5, PSMB7, TRA2B, CIAPIN1, EMC1, RBM19, KDM2A, MED18, UBC, STRAP, CHCHD4, RBM28, PPP1CB, RPA3, HAUS3, TINF2, BCAR1, NSA2, RPL34, CCT5, POLR1H, LTV1, RAD17, NHP2,
RRP7A, ELP2, AKIRIN2, NDOR1, ERCC2, NCAPG2, PTPA, RNPS1, NSMCE1, CDK11A, SLC33A1, CEP131, MED6, PES1, ZNG1B, TRAPPC5, WDR48, CPSF3, UNC50, ANKRD17, YARS2, POP1, GET1, BRD4, SNAPC4,
SRRM1, AQR, IARS2, PSMD11, POLR2F, CRLS1, MCM3, THG1L, USP8, SCFD1, RBBP8, METTL3, RAD51D, PGS1, TRAIP, ADAT2, GTF3C6, HAUS4, PIK3C3, CDC37, RPL37A, ABCE1, EFTUD2, IFITM3, NFYC,
CENPA, SNUPN, TTC4, GNB1L, PGAM1, AFG2A, EIF4G2, RBMXL1, TSG101, RPS2, ZCRB1, ZBTB35, WWTR1, MAD2L1, PPP1R10, BCLAF1, EBNA1BP2, ZNHIT6, BRCA2, DDX18, AK6, TYMS, PPRC1, TERF2, RPP14,
URB2, RPS27, DICER1, ANAPC1, FARSA, JAZF1, NAPA, MAT2A, NUP160, SNIP1, VPS51, RAC1, TPRKB, GBF1, NOP14, NAA20, YEATS4, ANAPC15, NLE1, RAB7A, SART3, TTC1, SEPHS2, DNAJC8, MED22,
ZNF676, XRCC3, CTPS1, MEPCE, THOC5, EXOSC7, THOC1, MED21, STX5, NCAPD2, EMC3, NUP88, NOTCH2NLA, AP2S1, ZNF492, GEMIN6, UTP3, RPN2, CCDC86, PRPF40A, TEDC1, METAP2, NPAT, RPLP1, FOSL1,
HOXC10, YPEL5, TMEM258, UTP23, RRP15, GFER, BANP, XRCC2, PPP1R11, MPHOSPH10, METTL1, RPAP2, TRAPPC8, NCKAP1, UXS1, MED7, PPP1R15B, RPL36, TRIT1, 729574, CEP192, DDX6, INTS7, DCTN2, METAP1,
PSMD1, SRFBP1, RPL6, ANKRD49, RRP1, SMN2, TICAM2, NDE1, TTI2, PREB, RFC4, SUPV3L1, GTF2H4, RBM48, MZT1, ABCF1, RPS5, ATP6V1C1, EMC7, INTS14, FAF2, MGAT1, VIRMA, TUBE1, SRSF6,
ACTR8, DNAAF10, DIS3, CCNK, SEC61G, CCAR1, GNL3, PMM2, EWSR1, E4F1, NUDT4, VPS13D, TFIP11, TTK, NOP9, EP400, SPDL1, NOPCHAP1, RPF1, PSMD2, HNRNPL, MCMBP, RCL1, SEC62, PLA2G10,
SRP68, ANAPC5, POLR3D, MARS2, SRRM2, PPIL1, MIOS, VPS28, EIF4B, YEATS2, ZC3H8, TEDC2, TOMM40, ARGLU1, CCT8, DENR, MLST8, CFL1, SEM1, IFITM2, AGAP6, WDR46, POLR3E, THOC6, PSMC1,
PPP1CA, TGS1, ACIN1, PSMG2, FAM25G, POLD2, RHOA, DDX24, CMPK1, MRGBP, MRPL21, H2BC13, SYMPK, NUCLEOLIN, DDX20, SRCAP, UBA52, PFN1, RPAP3, RCOR1, RBBP4, TUBGCP6, DDX59, UBAP1, GTF2H1,
SPRTN, USF2, INTS8, MARCHF9, BRF1, LSM11, PTPN11, CMTR1, GEMIN4, DR1, RRAGA, HSPE1-MOB4, DNAJC11, YBX1, PI4KA, UBE2H, CDC40, AAMP, NAA35, TSC22D2, UBIAD1, GTF2F2, OSTC, PSMD12, LSM6,
TIMM44, HGS, PAF1, DDOST, KRABD5, CENPH, TFAP4, CTDP1, KIF18B, MIPEP, NUDCD3, SGF29, RAD51C, HMGCR, DSN1, ACTB, RTF2, UBE2L3, PTPMT1, WDR26, NPLOC4, COG2, EIF2B5, VMA12, TUBA1C,
ATP6V1D, THAP11, SCD, AHCY, SIN3A, OR4F4, ORC5, FBXO5, SMG5, KATNB1, FNTA, NAT10, LAMTOR1, GTF2E2, TSFM, FXN, UFL1, EIF3F, TMEM165, EEF2KMT, C9orf78, CDK2, TIPARP, NUP58, CTNNBL1,
PMVK, RBAK-RBAKDN, CWF19L2, RNF4, NUP54, KLC2, DOHH, ORC1, NDC1, NELFA, GTF2H2C, GPI, SURF6, EAF1, PLRG1, COX17, POTEG, DHFR, MAX, NUDC, DPH6, LAMTOR4, LSM5, C3orf38, XRCC1,
RNASEH2C, CUL2, ZNF574, ZNF559, NUBP2, PDPK1, NDUFAB1, PYM1, SEC63, GTF3C4, PRKRIP1, CHCHD1, INHBE, ATL2, SKIC8, PDE4DIP, HECTD1, KRTAP5-7, CHTF8, TXNL4B, ANKRD36, CYP27B1, NOL12, LARS1, TIMM23,
LSM10, EXOSC3, OTOP1, SMUG1, MYBL2, TSEN54, LENG8, ALG8, SUCO, UMPS, DHX36, CNOT9, H2BC4, PPIL4, PCYT1A, POLR3C, WDR70, ARPC4, DHX9, CMIP, ADPGK, TOMM20, HAUS8, MRPL45, UQCRH,
NFYB, ACTR10, PWP1, SYNCRIP, RHEB, H2AX, PPIE, ARPC2, UTP11, TAF10, EPN3, NUP155, RPIA, BDP1, WBP1, CENPT, JUN, DPH1, CYCS, ATP5MF, KDM8, MRE11, SNRNP48, PPIH, PSTK,
FLII, NSMCE2, TIPIN, TOP1, NOC2L, TTF2, PPIL2, NCAPH, USP1, ANAPC13, CCT6A, PRKRA, KRTAP4-2, COG6, EEF1B2, SPG21, SINHCAF, RPL29, HLA-C, HSCB, H3C13, NSMCE3, SKP2, TMEM184A, DDX5,
ERCC3, MED28, ARGFX, LAMTOR2, WASHC3, OS9, VPS39, FIP1L1, PSMB1, RUMY2, BARD1, SMC6, SAMD4B, PNPT1, NBPF3, HIRA, ZNF253, SDHAF2, STX18, CTDNEP1, ATP6V1H, MRPL12, ALYREF, CCP110, RNF8,
RANBP2, VPS29, PA2G4, H2AZ1, SULT1E1, TP53RK, ZFC3H1, PTAR1, YAE1, RTTN, NUP98, MYH9, NPIPA1, STARD7, SRPRB, COX7C, AQP7, PIK3R4, DPPA5, TEX10, ZRANB2, PSMC4, UBE4B, GOSR2, BRCA1,
DNAJB11, BRAT1, RPS7, TPH2, CCDC59, EDC4, TAPT1, RPL7L1, RPSA, TKT, CCT7, DOLK, PHAX, RPL28, EIF1, GLMN, TUBB8, GLI1, USP7, ZC3H18, MRPL53, STRIP1, GTF2A1, HOXC4, MRPS23,
ATRIP, TIMM9, TRMT5, TSEN2, HAMP, GPR61, USP37, NOP53, PNKP, ESS2, NCOA4, BORCS7, RNASEH2A, NPIPA5, OR1D2, SETD2, CTR9, TAF2, NKAPD1, DDX46, CENPC, NUP107, COA7, COG4, SRSF10,
PFDN1, REV3L, LRRC37A3, TADA2A, MRPS21, NPM1, NOL7, CHMP7, CFD, GGTLC2, NUP153, SLC9B1, CFDP1, MRPL39, EXOSC1, DNAJA3, MRPL49, SKA1, ANKRD20A2P, FERMT2, SSBP3, UBR5, SKP1, GOLGA8K, TRMT6,
RARS2, PSMG1, PTCD3, STT3A, GTF3C5, NOL11, CDC73, SEC61B, MRPL57, TMSB10, LSM4, ATP13A1, VPS37A, RTF1, ORC4, ZWINT, EDAR, CENPP, ARHGAP9, TUBD1, CD2BP2, GALP, EIF2S2, EFR3A, ZNG1C,
ALG1L1P, TAF1B, ASPM, MED20, PPY, PSD4, MST1, KANSL2, TARS2, MYBBP1A, CLSPN, SETDB1, SDHD, DNTTIP2, ARPC3, PDCD6, H2BC6, TSPAN31, RBM17, STIL, NUP35, MRPL33, CHLSN, KXD1, MRPL43,
RARS1, DCLRE1B, GABPA, NBPF11, EEFSEC, FAM32A, SDAD1, PKN2, ZBTB17, ORC3, RAB10, CPOX, SRP19, GMNN, POP7, ZSCAN20, KIF5A, SFSWAP, AGAP5, RRAGC, KPNA6, FTSJ3, ATP1B3, MED24, BTF3L4,
ARF4, LCE1C, GSTT2B, CEP97, ATF4, GTF3C3, H2AC4, MRPS5, GCN1, NAA25, LIMS1, BUB1, RTRAF, COG1, HOXC5, HSP90B1, WDR33, GLE1, WHAMM, HOXC11, CCDC174, DHX16, NPEPPS, TFDP1, NUCB1,
GTF3C2, GJA3, MRPS7, DPH5, SF3B6, CTU1, SLC7A5, MYO1H, ODR4, ANLN, SYT15, TIMM22, DCPS, VPS36, EGLN1, EARS2, DDX1, PPP4R2, H2AC20, UROD, FAM229A, INS, MED31, KAT5, CPSF6,
MCL1, DPH2, COX5A, RPP38, ZNF816-ZNF321P, INTS15, HOXC6, KNL1, TM9SF3, DLG5, DDIT3, H2BC14, SUMO2, DERL2, ELP4, COG8, ISG20L2, TRIM28, CHMP1A, ATP5F1B, BICDL2, UTP18, MRPL10, PSMD8, ILK,
ZNF254, RPL41, BCAS2, MFN2, AHCYL1, ITGB5, DDI2, GOLGA6A, TACC3, SDC1, MIS12, TMED2, TBCE, DENND2C, CEP135, MTRNR2L8, TFAM, CCNL1, ZMYND8, PABIR1, GPAT2, RNF40, BTF3, DHODH, SEC16A,
RINT1, OST4, EXOC5, SARNP, RNF168, UBXN4, PTBP1, AARS2, ZW10, MTPAP, VEZT, NAF1, UNC45A, ITGB7, ZNF217, PALB2, CUL3, ACSL3, OR4N2, ZCCHC9, TM9SF2, SLC25A10, KRT17, NPB, ALG9,
ABT1, LIG1, ASH2L, ACTR1B, TRAF2, CNOT2, UTP25, LRPPRC, EMC4, TCOF1, DDX52, DCTN4, SP2, SOD2, SRF, DYNLL1, DIPK1A, MRPS9, TADA3, ING3, PTP4A2, MRM2, C19orf53, EPOP, MRPL38,
RPL22L1, TVP23C, TRMT61A, NOS1AP, DPPA2, SRP9, FDPS, ATP5F1E, GTF3C1, HMGB1, SLC25A3, AGAP2, MICOS10, PIK3CA, SLC35B1, COX19, EXOC3, NDUFS5, RPL17-C18orf32, PDCL, MED10, ARF1, ALG6, DBF4, PPA2,
PLGLB2, CBLL1, ATXN7L3B, EEF1AKMT3, WTAP, YBX3, NFE2, HMGN2, CXXC1, HUS1, H2AC12, SAP130, STON1-GTF2A1L, PHF12, STRN, YTHDC1, CNBD2, PARD6B, GPX4, CUL1, RER1, H2AC14, RPS19BP1, COMMD8, INTS2,
ZNF335, ATIC, GOLGA6L1, TUBA3D, RAC3, SRRT, PRDM10, CHMP3, NAPG, CSDE1, PPP2R3C, PC, PDCD6IP, TM7SF2, IMPDH2, RBM33, IFT70A, CNOT1, UBE2C, SPTLC1, WDR25, PDCD7, MKNK1, WSB2, OR1J1,
MRPS16, MAEA, PRRC2C, IRS2, ZNF692, ZSWIM8, CYB5R4, USP39, CLASRP, MAPK14, OR7A10, CKAP2L, DOCK7, CPAMD8, EGLN2, NUMA1, SLC39A10, TRIR, TLE3, RAB18, ZC3H13, ZNF174, FITM2, TGIF2-RAB5IF, TAF13,
TBC1D3B, SMC5, ZNF714, PPARGC1B, ARL4D, RPL30, UTP6, KIF22, CEP85, ZNF687, HM13, TRNAU1AP, SPDYE2, CPAP, CAND1, TIMM17A, GABPB1, POU5F1B, SLC35B2, ZNHIT1, TIMM29, SPNS1, ADAT3, API5, RAB21,
CEP55, TMEM127, CWC25, ASNSD1, MRPL4, HEMK2, HNRNPA1L2, DDX19A, BUD13, VARS2, CENPX, HMGA1, ALG5, CCDC144A, SLC26A10P, KIF2C, KDM4A, CARD11, INTS10, ANAPC10, PSME1, CAP1, AAAS, SMG7, GFM1,
METTL23, RNASEH2B, BRK1, HCFC1R1, HCRTR1, MTRNR2L1, RMI2, RBX1, XYLT2, RPUSD4, ATP5F1D, SYT12, TTC14, PEX6, HARS2, RIF1, C17orf58, COPS2, ZFP90, OR1E2, MUC20, SP1, MRPS18B, PPIP5K2, ICMT,
C1D, C19orf25, POLRMT, AATF, MYCBP, CCNB1, RAB6A, GANAB, PAICS, SRD5A3, MEPE, FAM133B, PPIA, CHTOP, LCMT1, MRPS27, NOM1, ACTR3, FGF10, H2AC13, HOXD13, MAGOH, IYD, MOG, COMMD7,
HEXIM1, KIF14, PPHLN1, IL12RB2, UQCRC2, SARS2, SCAF4, ARFRP1, RNF123, DCTN1, PIGB, NMT1, PNRC2, UBA6, MAU2, CBX1, CACNB3, COMMD3, STN1, PEDS1-UBE2V1, TPP2, INTS13, GEMIN7, NFRKB, CNPY2,
GTF2H2, RAB11A, PPAT, KIFC2, SUDS3, QRSL1, PIGO, PPAN-P2RY11, NPM3, KCNC4, CCDC74B, MRPS6, EXOSC9, NBEAL1, SERF2, FRG2, SCAP, GLIPR1L1, AFF3, NBPF15, GOLGA8R, GSDMA, RSRC2, CTAGE9, NFATC2IP,
CADM4, DNAJA1, MRPL16, RAPH1, SNAP23, WDTC1, MYADM, DEF8, ARHGEF7, RXRA, ZNF506, SLC20A1, CYP2W1, L3MBTL2, RNF20, ESPN, COX5B, NUFIP1, PNO1, WASHC5, BORCS8, ARHGEF25, EPS8L3, PSAT1, TRIM49C,
TEPSIN, ABCG1, HSPA14, AKR7A3, SSR2, ZNF728, KCNC2, COXFA4, UFSP2, EXOC7, SGPP1, TIMCC, OR8I2, CDK12, ZNF442, H2BC7

Screen: Cell-essential genes in NCI-H1792
To identify gene hits at an FDR < 0.05, ORCS estimated FDRs for the CERES Avana dataset using customized gold-standard positive and negative sets of genes. The custom positive set included genes essential in at least 90% of cell lines in both the CERES Avana dataset (PMID:29083409) and the 10 lines included in Bertomeu et al. (PMID:29038160). The custom negative set included genes essential in zero cell lines from one of the two datasets and in <=10% of the other dataset.
Cells: NCI-H1792 (Lung Cancer Cell Line)
Setup: Timecourse, 21 Days
Phenotype: cell proliferation
